Set: Docetaxel_NCI-H2347
Species: Homo sapiens
Database: Harmonizome dataset Tahoe Therapeutics Tahoe 100M Perturbation Atlas
Description: Docetaxel perturbation in NCI-H2347 cell line (Tahoe Therapeutics)
Set type: drug perturbation
Association: gene-drug perturbation associations by differential expression of gene following drug perturbation
Measurement: gene expression by RNA-seq

Increased expression (100):
- SAMD4A (sterile alpha motif domain containing 4A)
- EFNA5 (ephrin A5)
- EXT1 (exostosin glycosyltransferase 1)
- LPP (LIM domain containing preferred translocation partner in lipoma)
- ZSWIM6 (zinc finger SWIM-type containing 6)
- NAV2 (neuron navigator 2)
- PARP14 (poly(ADP-ribose) polymerase family member 14)
- LIMCH1 (LIM and calponin homology domains 1)
- RNF213 (ring finger protein 213)
- SMAD3 (SMAD family member 3)
- INTS6 (integrator complex subunit 6)
- ATXN1 (ataxin 1)
- AHNAK (AHNAK nucleoprotein)
- PLEC (plectin)
- UBC (ubiquitin C)
- MX1 (MX dynamin like GTPase 1)
- IGFBP3 (insulin like growth factor binding protein 3)
- GRB10 (growth factor receptor bound protein 10)
- PGBD5 (piggyBac transposable element derived 5)
- VCL (vinculin)
- GOLGB1 (golgin B1)
- RIGI (RNA sensor RIG-I)
- DYNC1H1 (dynein cytoplasmic 1 heavy chain 1)
- ZBTB20 (zinc finger and BTB domain containing 20)
- DDX60L (DExD/H-box 60 like)
- AGAP1 (ArfGAP with GTPase domain, ankyrin repeat and PH domain 1)
- TRIO (trio Rho guanine nucleotide exchange factor)
- MICAL3 (microtubule associated monooxygenase, calponin and LIM domain containing 3)
- AKAP13 (A-kinase anchoring protein 13)
- DDX60 (DExD/H-box helicase 60)
- ETV6 (ETS variant transcription factor 6)
- MX2 (MX dynamin like GTPase 2)
- CTBP2 (C-terminal binding protein 2)
- ATP11A (ATPase phospholipid transporting 11A)
- MYO1E (myosin IE)
- RBM47 (RNA binding motif protein 47)
- ARHGEF3 (Rho guanine nucleotide exchange factor 3)
- FNIP1 (folliculin interacting protein 1)
- TEAD1 (TEA domain transcription factor 1)
- OCLN (occludin)
- RAD51B (RAD51 paralog B)
- ITGA2 (integrin subunit alpha 2)
- FLNA (filamin A)
- ARHGAP20 (Rho GTPase activating protein 20)
- INPP4B (inositol polyphosphate-4-phosphatase type II B)
- ABL2 (ABL proto-oncogene 2, non-receptor tyrosine kinase)
- ITGA3 (integrin subunit alpha 3)
- ERBIN (erbb2 interacting protein)
- AHNAK2 (AHNAK nucleoprotein 2)
- PATJ (PATJ crumbs cell polarity complex component)
- HIVEP2 (HIVEP zinc finger 2)
- PLSCR1 (phospholipid scramblase 1)
- SVIL (supervillin)
- TIMP2 (TIMP metallopeptidase inhibitor 2)
- OAS3 (2'-5'-oligoadenylate synthetase 3)
- EEF2 (eukaryotic translation elongation factor 2)
- RERE (arginine-glutamic acid dipeptide repeats)
- SPSB1 (splA/ryanodine receptor domain and SOCS box containing 1)
- PRKCA (protein kinase C alpha)
- TTC3 (tetratricopeptide repeat domain 3)
- ENO1 (enolase 1)
- RALGPS2 (Ral GEF with PH domain and SH3 binding motif 2)
- MACF1 (microtubule actin crosslinking factor 1)
- PPARD (peroxisome proliferator activated receptor delta)
- LMO7 (LIM domain 7)
- BAZ1A (bromodomain adjacent to zinc finger domain 1A)
- MAP3K13 (mitogen-activated protein kinase kinase kinase 13)
- FBXO34 (F-box protein 34)
- VGLL3 (vestigial like family member 3)
- APLP2 (amyloid beta precursor like protein 2)
- MYH9 (myosin heavy chain 9)
- KIAA1217 (KIAA1217)
- HDAC9 (histone deacetylase 9)
- MYO5B (myosin VB)
- MCL1 (MCL1 apoptosis regulator, BCL2 family member)
- FBXO32 (F-box protein 32)
- MACC1 (MET transcriptional regulator MACC1)
- SP100 (SP100 nuclear body protein)
- TJP1 (tight junction protein 1)
- HNRNPC (heterogeneous nuclear ribonucleoprotein C)
- PALLD (palladin, cytoskeletal associated protein)
- ZBTB38 (zinc finger and BTB domain containing 38)
- GBE1 (1,4-alpha-glucan branching enzyme 1)
- SH3RF1 (SH3 domain containing ring finger 1)
- ZNF638 (zinc finger protein 638)
- AEBP2 (AE binding protein 2)
- IGF2BP2 (insulin like growth factor 2 mRNA binding protein 2)
- IFI16 (interferon gamma inducible protein 16)
- ZC3HAV1 (zinc finger CCCH-type containing, antiviral 1)
- ABTB2 (ankyrin repeat and BTB domain containing 2)
- HERC4 (HECT and RLD domain containing E3 ubiquitin protein ligase 4)
- SEC31A (SEC31 homolog A, COPII component)
- PDLIM5 (PDZ and LIM domain 5)
- SIPA1L1 (signal induced proliferation associated 1 like 1)
- TBC1D22A (TBC1 domain family member 22A)
- EGFR (epidermal growth factor receptor)
- PARP9 (poly(ADP-ribose) polymerase family member 9)
- WARS1 (tryptophanyl-tRNA synthetase 1)
- EXOC4 (exocyst complex component 4)
- ANKRD17 (ankyrin repeat domain 17)

Decreased expression (100):
HSP90B1 GAPDH HSPA5 NAMPT ERO1A TSC22D2 FTL NDRG1 FN1 ELL2 PTMA NPM1 GOLGA4 RNF145 CTNNB1 MAP4K5 TFG TOP2A RPS6 S100A6 POTEF HIF1A HMGA1 ASPH RAD21
ZNF292 MATR3 FAM13A FXR1 PPP2R2A USP3 FAM162A YWHAZ CCNL1 RPS2 DHX9 DHX15 MARCHF6 CALM2 KMT2E PGK1 DSTN UBA6 MT2A TAF1D PAPOLA GARS1 NPEPPS RBPJ CLINT1
SLMAP EIF1 ITGB1 RLF G2E3 SREK1 YBX3 MSMO1 TMSB4X HMGB2 MAL2 RTN4 UGCG ADAM9 BHLHE40 TXNRD1 SLC38A1 UBE2D3 NUCKS1 DYRK1A VEZT RPL32 CDK17 RBM39 KDM3A
CDC73 RIOK3 RASA2 RYBP FAM3C PTP4A2 ELF3 ANXA5 WAC LMAN1 ZFP36L1 RPL34 RSRC2 SEPTIN7 MIS18BP1 PABPC1 EIF3E KTN1 RPL11 EPCAM MSN QKI NFKBIZ NFKBIA PRRC1
